# CPC006 HT29 6H-BRD-K05649647-20.0

Organism: Homo sapiens
Source: Enrichr library LINCS L1000 Chem Pert
Set type: genes differentially expressed after treatment with a drug or compound
Resource: https://clue.io/

Up-regulated or higher (36):
- ACTN2 (actinin alpha 2)
- ADH5 (alcohol dehydrogenase 5 (class III), chi polypeptide)
- APMAP (adipocyte plasma membrane associated protein)
- ASRGL1 (asparaginase and isoaspartyl peptidase 1)
- ATP11B (ATPase phospholipid transporting 11B (putative))
- BBLN (bublin coiled coil protein)
- BLOC1S1 (biogenesis of lysosomal organelles complex 1 subunit 1)
- C1orf56 (chromosome 1 open reading frame 56)
- C2CD5 (C2 calcium dependent domain containing 5)
- C5 (complement C5)
- CCDC144A (coiled-coil domain containing 144A)
- CCL25 (C-C motif chemokine ligand 25)
- CDH3 (cadherin 3)
- CEP76 (centrosomal protein 76)
- CHST5 (carbohydrate sulfotransferase 5)
- CNTN1 (contactin 1)
- CORIN (corin, serine peptidase)
- CPD (carboxypeptidase D)
- CRTAP (cartilage associated protein)
- DCAF10 (DDB1 and CUL4 associated factor 10)
- DRD2 (dopamine receptor D2)
- EDA (ectodysplasin A)
- EPN2 (epsin 2)
- FRS3 (fibroblast growth factor receptor substrate 3)
- GADD45A (growth arrest and DNA damage inducible alpha)
- GID8 (GID complex subunit 8 homolog)
- HESX1 (HESX homeobox 1)
- JUN (Jun proto-oncogene, AP-1 transcription factor subunit)
- MAIP1 (matrix AAA peptidase interacting protein 1)
- MNAT1 (MNAT1 component of CDK activating kinase)
- MSX1 (msh homeobox 1)
- PLCE1 (phospholipase C epsilon 1)
- PLS1 (plastin 1)
- PRKAG2 (protein kinase AMP-activated non-catalytic subunit gamma 2)
- RPA2 (replication protein A2)
- STX1A (syntaxin 1A)

Down-regulated or lower (10):
- ALOX5AP (arachidonate 5-lipoxygenase activating protein)
- C14orf93 (chromosome 14 open reading frame 93)
- CCL18 (C-C motif chemokine ligand 18)
- DPT (dermatopontin)
- DYNLL1 (dynein light chain LC8-type 1)
- HSPA13 (heat shock protein family A (Hsp70) member 13)
- KCNK7 (potassium two pore domain channel subfamily K member 7)
- MAPKBP1 (mitogen-activated protein kinase binding protein 1)
- MTCL1 (microtubule crosslinking factor 1)
- NPAS1 (neuronal PAS domain protein 1)
